# LJP006 SKBR3 3H-KIN001-043-1.11

Organism: Homo sapiens
Source: Enrichr library LINCS L1000 Chem Pert
Set type: genes differentially expressed after treatment with a drug or compound
Resource: https://clue.io/

Up-regulated or higher (33):
ABCC3, BHLHE40, BTG3, CA12, CCND1, CEACAM5, CYP1B1, DDIT4, EMP3, FBLN1, FOXF1, GREM1, GSTT1, HOXA5, HPGD, IFITM1, LGALS3, MEIS1, MIR22HG, MSMO1, PALLD, PPP1R3C, RCN1, SLC30A1, SMAD7,
SQLE, STK26, TGFBI, TIPARP, TNC, TRAF5, TSPAN4, VEGFA

Down-regulated or lower (26):
ARHGAP29, CASP10, CCNG2, CDH11, CDKN2C, CXCL10, CXCL13, CXCL9, DKK1, DLK1, EPCAM, EVI2A, FMO1, JADE2, MT1X, OSBPL1A, PBLD, PCSK1, PEG10, RTN1, SAP30, SAT1, SORL1, TNFSF10, TSC22D3,
TXNIP
